CPC015 NPC 24H-oxibendazole-10.0
Homo sapiens, Enrichr library LINCS L1000 Chem Pert

Set type: genes differentially expressed after treatment with a drug or compound
Resource: https://clue.io/

Up-regulated or higher (35):
- HNRNPH2 (heterogeneous nuclear ribonucleoprotein H2)
- SLC5A6 (solute carrier family 5 member 6)
- PMAIP1 (phorbol-12-myristate-13-acetate-induced protein 1)
- TSC22D3 (TSC22 domain family member 3)
- ADRA2A (adrenoceptor alpha 2A)
- CHRNA4 (cholinergic receptor nicotinic alpha 4 subunit)
- HADHA (hydroxyacyl-CoA dehydrogenase trifunctional multienzyme complex subunit alpha)
- SMNDC1 (survival motor neuron domain containing 1)
- ALG6 (ALG6 alpha-1,3-glucosyltransferase)
- PIGB (phosphatidylinositol glycan anchor biosynthesis class B)
- CPA2 (carboxypeptidase A2)
- COX7C (cytochrome c oxidase subunit 7C)
- CYP51A1 (cytochrome P450 family 51 subfamily A member 1)
- CYP4A11 (cytochrome P450 family 4 subfamily A member 11)
- POP4 (POP4 ribonuclease P/MRP subunit)
- CHRNG (cholinergic receptor nicotinic gamma subunit)
- FAM50A (family with sequence similarity 50 member A)
- KLF3-AS1 (KLF3 antisense RNA 1)
- BCLAF1 (BCL2 associated transcription factor 1)
- ARHGAP26 (Rho GTPase activating protein 26)
- ITPR1 (inositol 1,4,5-trisphosphate receptor type 1)
- C11orf71 (chromosome 11 open reading frame 71)
- CORO1A (coronin 1A)
- ANXA11 (annexin A11)
- UTP25 (UTP25 small subunit processome component)
- ATG4A (autophagy related 4A cysteine peptidase)
- BRD4 (bromodomain containing 4)
- RPN1 (ribophorin I)
- AOX1 (aldehyde oxidase 1)
- LGALS3BP (galectin 3 binding protein)
- PPARG (peroxisome proliferator activated receptor gamma)
- ADIPOR1 (adiponectin receptor 1)
- EIF5B (eukaryotic translation initiation factor 5B)
- DRAM1 (DNA damage regulated autophagy modulator 1)
- SH3BP5 (SH3 domain binding protein 5)

Down-regulated or lower (40):
- ALDOB (aldolase, fructose-bisphosphate B)
- PROM1 (prominin 1)
- ASB8 (ankyrin repeat and SOCS box containing 8)
- DOCK9 (dedicator of cytokinesis 9)
- HAX1 (HCLS1 associated protein X-1)
- OR10J1 (olfactory receptor family 10 subfamily J member 1)
- IMPDH1 (inosine monophosphate dehydrogenase 1)
- COPS7B (COP9 signalosome subunit 7B)
- HFE (homeostatic iron regulator)
- NR3C1 (nuclear receptor subfamily 3 group C member 1)
- JUN (Jun proto-oncogene, AP-1 transcription factor subunit)
- LPCAT4 (lysophosphatidylcholine acyltransferase 4)
- GULP1 (GULP PTB domain containing engulfment adaptor 1)
- TFEB (transcription factor EB)
- CSGALNACT2 (chondroitin sulfate N-acetylgalactosaminyltransferase 2)
- HTR3A (5-hydroxytryptamine receptor 3A)
- FOLH1 (folate hydrolase 1)
- WNT7A (Wnt family member 7A)
- HMOX1 (heme oxygenase 1)
- IGF1R (insulin like growth factor 1 receptor)
- KIF1C (kinesin family member 1C)
- GFPT1 (glutamine--fructose-6-phosphate transaminase 1)
- CALCRL (calcitonin receptor like receptor)
- BNIP3L (BCL2 interacting protein 3 like)
- ARID4B (AT-rich interaction domain 4B)
- PGRMC1 (progesterone receptor membrane component 1)
- SOX11 (SRY-box transcription factor 11)
- CEP164 (centrosomal protein 164)
- REEP4 (receptor accessory protein 4)
- RAB31 (RAB31, member RAS oncogene family)
- PTPN22 (protein tyrosine phosphatase non-receptor type 22)
- TCF12 (transcription factor 12)
- PIK3R4 (phosphoinositide-3-kinase regulatory subunit 4)
- HTR2C (5-hydroxytryptamine receptor 2C)
- WSB2 (WD repeat and SOCS box containing 2)
- HNRNPA3 (heterogeneous nuclear ribonucleoprotein A3)
- NPEPL1 (aminopeptidase like 1)
- ABCE1 (ATP binding cassette subfamily E member 1)
- COX7A2 (cytochrome c oxidase subunit 7A2)
- CD27 (CD27 molecule)
